# LJP006 LNCAP 3H-GSK-2126458-10

Organism: Homo sapiens
Source: Enrichr library LINCS L1000 Chem Pert
Set type: genes differentially expressed after treatment with a drug or compound
Resource: https://clue.io/

Up-regulated or higher (46):
NMT1 S100A12 OGA BLNK CCNG2 HOXB2 JCHAIN NPC1 CCL20 KDM3A TFPI2 KLHL21 MAGEA6 ORC1 GBP2 ZNF292 CLC FOXO3 H2AC6 KRT14 ARMCX2 GZMA AKAP8L BRD2 HMOX1
SCYL3 CA12 TLE1 TBC1D9 NPTX2 HBP1 MAGEA3 GCC2 CXCL8 PIK3C3 PLOD2 CLK4 KIAA0753 S100A9 SOX4 HOXC6 RIOK3 MYC GOLGA8A KYNU STX1A

Down-regulated or lower (42):
- SMCO4 (single-pass membrane protein with coiled-coil domains 4)
- IFITM1 (interferon induced transmembrane protein 1)
- FGFR3 (fibroblast growth factor receptor 3)
- GNAS (GNAS complex locus)
- PSAT1 (phosphoserine aminotransferase 1)
- TACSTD2 (tumor associated calcium signal transducer 2)
- RRS1 (regulator of ribosome synthesis 1)
- DUSP14 (dual specificity phosphatase 14)
- CLIC5 (CLIC family member 5)
- CD44 (CD44 molecule (IN blood group))
- SNAP25 (synaptosome associated protein 25)
- MALL (mal, T cell differentiation protein like)
- G3BP1 (G3BP stress granule assembly factor 1)
- ASRGL1 (asparaginase and isoaspartyl peptidase 1)
- PTPRN2 (protein tyrosine phosphatase receptor type N2)
- ANOS1 (anosmin 1)
- ISG15 (ISG15 ubiquitin like modifier)
- TSPAN7 (tetraspanin 7)
- SLC7A11 (solute carrier family 7 member 11)
- APIP (APAF1 interacting protein)
- CASP10 (caspase 10)
- MAT2A (methionine adenosyltransferase 2A)
- FHL1 (four and a half LIM domains 1)
- PTGDS (prostaglandin D2 synthase)
- AQP1 (aquaporin 1 (Colton blood group))
- LAMP3 (lysosome associated membrane protein 3)
- FABP5 (fatty acid binding protein 5)
- TPPP3 (tubulin polymerization promoting protein family member 3)
- DDIT4 (DNA damage inducible transcript 4)
- CNN3 (calponin 3)
- DLC1 (DLC1 Rho GTPase activating protein)
- MMP7 (matrix metallopeptidase 7)
- SPP1 (secreted phosphoprotein 1)
- COL15A1 (collagen type XV alpha 1 chain)
- CHAC1 (ChaC glutathione specific gamma-glutamylcyclotransferase 1)
- GRIA2 (glutamate ionotropic receptor AMPA type subunit 2)
- DHCR7 (7-dehydrocholesterol reductase)
- PAM (peptidylglycine alpha-amidating monooxygenase)
- APOD (apolipoprotein D)
- CDC25A (cell division cycle 25A)
- AGT (angiotensinogen)
- FLG (filaggrin)
